Genes Down-Regulated In Myotonic Dystrophy 1 Markers In Human Skeletal Muscle GSE48828
Homo sapiens, Enrichr library HDSigDB Human 2021

Study: GSE48828
Set type: gene signatures collected for Huntington's disease research
Resource: https://www.hdinhd.org/

Genes (1962):
AAGAB, AAR2, AATF, ABCC4, ABCE1, ABCF2, ABCF2-H2BK1, ABHD17B, ABHD2, ABHD4, ABHD5, ABHD8, ABITRAM, ABLIM2, ABRACL, ACIN1, ACOT13, ACOT9, ACSL4, ACTC1, ACTL6A, ACTR1A, ACTR3, ADAM10, ADAM17,
ADAMTS17, ADAMTS4, ADCK2, ADCY9, ADGRL4, ADI1, ADK, ADM, ADO, ADRM1, ADSS2, AEN, AGO2, AGT, AGTRAP, AHCY, AHSA1, AIP, AKIRIN2, AKR1C1, AKR1C2, AKR1C3, AKR1C4, ALDH18A1, ALG3,
ALKBH1, ALKBH2, ALOX5AP, ALPK1, AMD1, AMFR, AMPD3, ANAPC13, ANAPC2, ANKRD1, ANKRD10, ANKRD2, ANKRD37, ANKRD49, ANKRD54, ANXA11, ANXA2, ANXA2P2, ANXA7, AOX1, AP1AR, AP1M1, AP1S2, AP2S1, APEH,
APEX2, APMAP, APOL1, APOL2, APOLD1, AQP3, AREG, ARF1, ARF4, ARF6, ARFGAP3, ARG2, ARID5A, ARL6IP5, ARL8B, ARRDC2, ARRDC3, ASB5, ASCC2, ASNS, ASNSD1, ATAD2, ATAD3A, ATAD3B, ATAD3C,
ATF1, ATF3, ATG101, ATG12, ATG16L1, ATG3, ATG9A, ATIC, ATOH8, ATOX1, ATP13A3, ATP1A1, ATP1B3, ATP6V0B, ATP6V0D1, ATP6V0E1, ATP6V1C1, ATP6V1E1, ATRAID, AUP1, AVEN, AVPI1, AZI2, B3GAT3, B3GNT5,
B4GALT3, B4GALT5, BACE2, BACH1, BAG1, BAG2, BAG3, BAG6, BAHD1, BARD1, BAX, BAZ1A, BBS10, BCAP29, BCAP31, BCAR1, BCL2L1, BCL6, BCL7B, BFAR, BIN3, BIRC3, BLOC1S2, BLOC1S4, BLVRB,
BMERB1, BNIP1, BNIP3, BOD1, BOD1L2, BRAP, BRI3, BRIX1, BRMS1, BRMS1L, BSCL2, BTF3L4, BTG1, BTG2, BUD23, BUD31, BZW1, C1QA, C1QC, C3AR1, C4A, C4B, C4B_2, C5AR1, CADM1,
CALCOCO2, CALR, CALU, CAMSAP2, CANT1, CANX, CAP1, CAPZA3, CARD6, CARS1, CASP3, CASP7, CAST, CBFB, CBLB, CBLL1, CBLL2, CCDC117, CCDC124, CCDC126, CCDC137, CCDC32, CCDC47, CCDC59, CCDC71L,
CCDC86, CCN1, CCN2, CCNDBP1, CCNE1, CCNQ, CCT2, CCT3, CCT4, CCT5, CCT6A, CCT7, CCT8, CD14, CD151, CD163, CD2BP2, CD320, CD53, CD55, CD59, CD63, CD68, CDC123, CDC34,
CDC37L1, CDC42EP4, CDC7, CDK11A, CDK11B, CDK2, CDK2AP2, CDK4, CDKN1A, CDV3, CDYL, CEBPB, CEBPD, CEBPG, CEMIP2, CENPV, CENPX, CEP20, CERS2, CERS6, CES2, CFAP36, CFAP61, CFL1, CGGBP1,
CGREF1, CGRRF1, CHAC1, CHAC2, CHCHD2, CHCHD2P9, CHCHD5, CHI3L1, CHMP1B, CHMP2A, CHMP2B, CHMP5, CHORDC1, CHRNA1, CHRND, CHST3, CHTF8, CHUK, CHURC1, CIAO2B, CIB1, CINP, CISH, CKS2, CLDN12,
CLDN5, CLDND1, CLIC4, CLINT1, CLPP, CLPTM1, CLPTM1L, CLTB, CMC2, CMPK1, CMSS1, CMTM7, CNBP, CNIH1, CNIH4, CNOT10, CNOT12, CNOT8, CNPY3, COA7, COA8, COASY, COBL, COG2, COG4,
COMMD6, COMP, COMT, COPE, COPS2, COPS3, COPS6, COPS9, COPZ2, COQ10B, COTL1, COX14, CP, CPEB4, CPNE8, CPSF3, CPSF4, CR1, CR1L, CREB3, CREBRF, CRK, CRLS1, CRTC2, CRY1,
CSDE1, CSGALNACT2, CSNK1A1, CSNK1D, CSNK2A2, CSPP1, CSRNP1, CSRNP2, CST6, CTNNAL1, CTNS, CTPS1, CTSB, CTSD, CTSH, CTSL, CTSV, CUEDC2, CUTA, CWF19L1, CYP19A1, CYP1B1, CYP51A1, CYRIB, CYSTM1,
CYTH2, DAD1, DAGLB, DAP3, DARS1, DAXX, DAZAP1, DAZAP2, DCAF12, DCAF13, DCAF4, DCAF4L1, DCAF4L2, DCTN2, DCTPP1, DCXR, DDIT4, DDX10, DDX21, DDX23, DDX39A, DDX47, DDX49, DDX54, DDX56,
DDX59, DEDD, DEGS1, DENND4A, DEPP1, DERA, DERL1, DERL2, DERPC, DES, DGKD, DHPS, DHRS7, DHX15, DHX32, DHX36, DHX37, DHX40, DIABLO, DIAPH1, DIMT1, DKC1, DLG5, DLL4, DNAJA1,
DNAJA3, DNAJB11, DNAJB6, DNAJB9, DNAJC1, DNAJC12, DNAJC8, DNM2, DNPEP, DNTTIP2, DPF2, DPH2, DPH3, DPH3P1, DPH5, DPM2, DPP3, DPP9, DRAP1, DRG1, DRG2, DTX3L, DUSP1, DUSP13B, DUSP14,
DUSP22, DUSP23, DUSP8, DYM, DYNC1LI1, DYNLT1, DYNLT3, E2F3, E2F4, E2F6, EAPP, EBNA1BP2, ECHDC3, ECSIT, ECT2, EDEM2, EDEM3, EDF1, EDN1, EDNRB, EEF1AKMT1, EEF1E1, EEF2, EEPD1, EFNA1,
EFNA2, EFNA4, EFNA5, EFTUD2, EGLN1, EGLN3, EIF1, EIF2A, EIF2AK1, EIF2AK3, EIF2B2, EIF2B4, EIF2D, EIF2S1, EIF3B, EIF3D, EIF3E, EIF3G, EIF3H, EIF3I, EIF3J, EIF3L, EIF3M, EIF4A1, EIF4A2,
EIF4A3, EIF4E, EIF4E3, EIF4EBP1, EIF6, ELF1, ELK1, ELL2, ELMOD1, ELOF1, ELOVL1, ELP3, EMC3, EMC6, EMC7, EMC8, EMD, EMG1, ENAH, ENO1, ENTR1, ENY2, EPHX1, ERAP1, ERCC1,
ERGIC3, ERH, ERI3, ERLIN1, ERO1A, ERO1B, ERP44, ERRFI1, ESRRA, ESYT2, ETF1, ETS2, ETV5, ETV6, EXOC3, EXOC5, EXOC8, EXOSC1, EXOSC5, EZR, F13A1, F2RL3, FADS1, FADS3, FAM107A,
FAM114A2, FAM167B, FAM177A1, FAM20B, FAM32A, FAM50A, FAM89B, FANCE, FARSA, FARSB, FASTKD4, FAU, FBL, FBXL3, FBXO10, FBXO30, FBXO31, FBXO5, FBXW5, FCER1G, FCGR3A, FCGR3B, FDXACB1, FEM1B, FIS1,
FKBP4, FKBP5, FLII, FLOT1, FLOT2, FLVCR2, FNBP1L, FNDC3B, FNDC4, FOSL2, FOXO1, FOXO3, FPR1, FTSJ1, FUNDC2, FURIN, FYTTD1, G3BP1, GABARAP, GABARAPL1, GABARAPL3, GABPB1, GADD45A, GADD45B, GADD45G,
GADD45GIP1, GAL, GALNT15, GART, GAS6, GATAD2A, GATC, GATM, GBE1, GBP4, GBP7, GCH1, GCLM, GCNT2, GCNT4, GDF15, GDI2, GEM, GEMIN4, GEMIN6, GET3, GET4, GFUS, GGPS1, GID4,
GIT1, GKAP1, GLA, GLIS3, GLO1, GLRX, GLRX2, GLTP, GLUD1, GLUD2, GLUL, GMEB1, GMFB, GMPPA, GMPS, GNA13, GNB2, GNG13, GNG5, GNG5B, GNL2, GNL3, GNPAT, GNPDA1, GNPNAT1,
GOLGA5, GOLGA7, GOLPH3, GOLT1B, GON7, GORASP2, GPAT3, GPATCH4, GPN1, GPN3, GPS1, GPX3, GPX4, GRAMD1A, GRPEL1, GRWD1, GSK3A, GSPT1, GSR, GSTO1, GSTP1, GTF2A2, GTF2B, GTF2E2, GTF2H1,
GTF3A, GTPBP1, GTPBP4, GUK1, GYG1, H2AX, H2AZ1, H2BC11, H2BC13, H2BC5, HACL1, HADHA, HAT1, HAUS1, HAUS2, HAUS6, HAUS7, HAX1, HBP1, HCFC2, HDGF, HEATR1, HEATR3, HEBP2, HECTD3,
HERC4, HERPUD1, HES6, HEXB, HGS, HIF1A, HILPDA, HINFP, HINT1, HK2, HM13, HMGB3, HMOX1, HNRNPAB, HNRNPF, HOXC10, HOXC12, HP, HPR, HS6ST3, HSCB, HSD17B10, HSF1, HSP90AA1, HSP90AA4P,
HSP90B1, HSP90B2P, HSPA13, HSPA1B, HSPA4, HSPA5, HSPA8, HSPA9, HSPB1, HSPB8, HSPBAP1, HSPE1, HSPH1, HTATIP2, HTRA2, HYAL2, HYOU1, IARS1, ICAM1, ICAM2, ICMT, ID2, IDH3A, IER3, IER5,
IFI30, IFITM1, IFITM2, IFITM3, IFNGR1, IFNGR2, IFRD1, IFRD2, IFT22, IGFBP3, IKBIP, IKZF5, IL10RB, IL12RB2, IL18, IL1R1, IL1RAP, IL24, IL33R, IL6R, IL6ST, ILF2, IMP3, IMP4, IMPA2,
IMPDH2, INHBB, INPP5K, INTS10, INTS12, INTS13, INTS6, INTS8, IP6K3, IPMK, IPO11, IPO4, IPO5, IPO7, IRAK1, IRAK2, IRAK3, IRAK4, IRF2BPL, IRF7, IRS2, ISG20L2, ITCH, ITGA10, ITGA5,
ITPKC, ITPRIP, ITSN2, IVNS1ABP, JAGN1, JMJD6, JOSD1, JPT1, JTB, KANSL2, KARS1, KATNA1, KBTBD8, KCMF1, KCNAB2, KCNK15, KCTD2, KDELR2, KDM1A, KDSR, KEAP1, KHDRBS3, KIAA0040, KIAA1191, KICS2,
KIR2DL1, KIR2DL2, KIR2DL3, KIR2DL4, KIR2DL5A, KIR2DL5B, KIR2DP1, KIR2DS1, KIR2DS2, KIR2DS3, KIR2DS4, KIR2DS5, KIR3DL1, KIR3DL2, KIR3DL3, KIR3DP1, KIR3DS1, KLC2, KLF15, KLF6, KLF9, KLHDC8B, KLHL21, KLHL23, KLHL30,
KLHL40, KLHL8, KPNA1, KPNA4, KPNB1, KRCC1, KRTAP19-1, KRTAP19-3, KRTAP19-5, KRTAP19-6, KRTCAP2, KXD1, LAGE3, LAMTOR5, LAP3, LAPTM5, LAYN, LBHD1, LBP, LDLRAD3, LENG1, LIMK1, LIMS1, LIN37, LITAF,
LIX1L, LLPH, LMAN2, LMNB1, LMO4, LONRF1, LONRF3, LPCAT3, LRFN3, LRIF1, LRP10, LRRC41, LRRC59, LSG1, LSM10, LSM2, LSM7, LTV1, LY96, LYAR, LYRM4, M6PR, MACROH2A1, MAD2L2, MAF1,
MAFF, MAFG, MAFK, MAK16, MANEA, MANF, MAP1LC3B, MAP1LC3B2, MAP3K5, MAPK12, MAPK6, MAPK8IP2, MAPKAPK2, MAPKAPK3, MAPKAPK5, MAPRE3, MARCHF3, MARCHF5, MAZ, MCFD2, MCM7, MCMBP, MCOLN1, MCU, ME1,
MEA1, MED11, MED16, MED21, MED28, MED31, MED8, MEDAG, MERTK, METTL1, METTL22, MFAP3, MFF, MFGE8, MFSD12, MGAT1, MGST1, MICAL2, MICOS13, MID1IP1, MIEN1, MIER1, MIF, MIF4GD, MIIP,
MIOS, MIS12, MITD1, MITF, MKNK2, MLX, MMAA, MMGT1, MMP3, MMP8, MMRN1, MNDA, MOB1A, MOB4, MOCOS, MOCS1, MORF4L2, MORN2, MPDU1, MPZL2, MRAS, MRM3, MRPL11, MRPL14, MRPL18,
MRPL23, MRPL24, MRPL3, MRPL32, MRPL33, MRPL37, MRPL38, MRPL41, MRPL45, MRPL53, MRPL58, MRPL9, MRPS12, MRPS15, MRPS23, MRPS26, MRPS35, MRTO4, MSANTD3-TMEFF1, MSR1, MT1X, MT2A, MT4, MTA2, MTDH,
MTFR1, MTHFD2, MTMR14, MTMR6, MTRR, MVB12A, MVP, MXI1, MYG1, MYNN, NAA10, NAA11, NAA15, NAA20, NAA38, NABP1, NAF1, NAMPT, NANS, NAP1L1, NARS2, NAT10, NAXE, NCBP2AS2, NCK1,
NCKAP1, NCOA7, NDC1, NDFIP1, NDUFA11, NDUFA2, NDUFA3, NDUFAF7, NDUFB9, NEDD4, NEDD9, NEK7, NELFE, NENF, NETO2, NEU1, NFE2L2, NFIL3, NFKB1, NFKB2, NFKBIA, NFKBIB, NHEJ1, NIFK, NIP7,
NKIRAS1, NKX6-2, NLE1, NME1, NME1-NME2, NME2, NME2P1, NMI, NMT1, NNMT, NOA1, NOB1, NOC2L, NOC3L, NOCT, NOG, NOL10, NOL11, NOLC1, NOP10, NOP14, NOP16, NOP2, NOP56, NOP58,
NPAS2, NPC1, NPEPPS, NPLOC4, NPM1, NPTX2, NR1H2, NR2C2AP, NRBF2, NRBP1, NRDC, NRG2, NRIP1, NSF, NSMCE3, NT5DC3, NTAQ1, NTMT1, NUBP1, NUBP2, NUDCD1, NUDT10, NUDT11, NUDT14, NUP35,
NUP88, NUP98, NUPR1, NXT1, OAZ1, ODC1, OLFM1, OPTN, OR1L4, OR1L6, OR5D14, OR6N2, ORC5, ORMDL2, OSBPL8, OSER1, OSMR, OSTM1, P2RX5, P4HA1, PA2G4, PAICS, PAIP2, PAK1IP1, PAK2,
PAM16, PAPOLA, PAPOLG, PARD6A, PARP9, PCBP1, PCGF1, PCGF5, PCID2, PCMT1, PCNA, PCNP, PCNX4, PCSK1, PCTP, PDCD6IP, PDE4B, PDIA6, PDK1, PDK4, PDRG1, PDS5A, PEA15, PEF1, PELI3,
PEMT, PES1, PEX5, PFDN2, PFDN5, PFDN6, PFKFB3, PFKP, PFN1, PFN2, PGAM5, PGAP6, PGD, PGM3, PHC2, PHF1, PHF11, PHF5A, PHLDA1, PHPT1, PI4K2A, PI4KB, PIGH, PIGT, PIGW,
PIGX, PIH1D1, PIK3CB, PIK3R3, PIM1, PINX1, PIP4P1, PIP4P2, PITHD1, PITPNA, PITPNB, PITRM1, PIWIL2, PLA1A, PLA2G15, PLA2G2A, PLAA, PLEKHA1, PLEKHB2, PLEKHM2, PLEKHO1, PLIN2, PLIN3, PLLP, PLP2,
PLPBP, PLPP1, PLSCR1, PLTP, PLVAP, PNO1, PNP, PNPLA6, PNPLA8, PNRC1, POC1A, POC1B, POLD2, POLE4, POLR1B, POLR1C, POLR1D, POLR1E, POLR1H, POLR2D, POLR2F, POLR2H, POLR2I, POLR2J, POLR2J2,
POLR2J3, POLR2L, POLR3D, POLR3E, POLR3GL, POLRMT, POMGNT1, POMP, POMT2, POP7, POR, POSTN, PPA1, PPAN, PPAN-P2RY11, PPARD, PPAT, PPDPF, PPIA, PPIB, PPID, PPIL1, PPM1B, PPM1G, PPP1CA,
PPP1CB, PPP1R11, PPP1R15B, PPP1R18, PPP1R27, PPP1R7, PPP2CB, PPP2R2A, PPP3CC, PPP4C, PPP4R2, PPRC1, PRCC, PRDX1, PRDX2, PRDX4, PRDX6, PRELID3B, PRG4, PRKAB1, PRKAR1A, PRKAR2A, PRKCA, PRKRA, PRMT3,
PRMT5, PRNP, PRODH, PRPF4, PRPS1, PRPS1L1, PRR13, PRUNE1, PSAP, PSMA1, PSMA2, PSMA3, PSMA5, PSMA7, PSMB1, PSMB2, PSMB3, PSMB4, PSMB5, PSMB6, PSMB7, PSMC2, PSMC3, PSMC4, PSMD11,
PSMD13, PSMD14, PSMD2, PSMD3, PSMD7, PSMD8, PSME1, PSME3, PSMG1, PSMG2, PTDSS1, PTP4A1, PTP4A2, PTP4A3, PTPN1, PTPN12, PTPRF, PTPRU, PTRH1, PTRH2, PTTG1, PTTG1IP, PTTG2, PTTG3P, PTX3,
PUM3, PUS3, PUS7, PVR, PWP2, PWWP2B, PXDC1, PXK, PXMP2, PYHIN1, R3HDM4, RAB15, RAB1A, RAB21, RAB23, RAB27A, RAB29, RAB2A, RAB35, RAB3IP, RAB5C, RAB5IF, RAB8B, RABAC1, RABIF,
RACK1, RAD1, RAD21, RAD23A, RAE1, RAF1, RALB, RALY, RAMP1, RAN, RANBP9, RANGAP1, RAP1A, RARA, RARRES1, RASD1, RASGEF1B, RASSF5, RB1CC1, RBBP5, RBBP8, RBM7, RCAN1, RCC1, REEP3,
RELA, RELB, RER1, RFC2, RFFL, RFK, RGS1, RGS16, RGS19, RHBDD2, RHBDF2, RHOA, RHOB, RHOD, RHOG, RHOU, RINT1, RIOK1, RIOK3, RIOX2, RLF, RMC1, RNASE2, RNASE3, RND3,
RNF11, RNF114, RNF115, RNF130, RNF167, RNF185, RNF19A, RNF19B, RNF34, RNF41, RNGTT, RNPS1, RORC, RPA1, RPA2, RPF1, RPF2, RPGR, RPL13, RPL17, RPL18, RPL27A, RPL28, RPL4, RPL8,
RPL9, RPN1, RPN2, RPP21, RPP38, RPS15A, RPS16, RPS18, RPS19, RPS19BP1, RPS23, RPS24, RPS25, RPS27L, RPS29, RPS4X, RPS6, RPUSD4, RRAD, RRAGC, RRAS, RRM2B, RRN3, RRN3P2, RRP12,
RRP15, RRP7A, RRP7BP, RRP9, RRS1, RSBN1, RSL1D1, RSL24D1, RTN3, RTRAF, RUNDC1, RUNX1, RUVBL2, RWDD1, RXRB, RYK, S100A13, S100A16, S100A7, S100A7A, S100A7P3, S100A8, S100A9, S1PR1, SAA1,
SAA2, SAA4, SAMD1, SAMTOR, SAP18, SAP30BP, SARS1, SAT1, SAV1, SBNO1, SBNO2, SCAMP2, SCHIP1, SCN3B, SCYL1, SDAD1, SDC4, SDE2, SDF2, SDF2L1, SDHAF2, SEC11C, SEC13, SEC22B, SEC24A,
SEC61A1, SECISBP2, SEH1L, SELENOF, SELENOI, SELENOK, SELENOM, SELENOS, SENP3, SEPHS2, SEPTIN10, SERAC1, SERINC2, SERP1, SERPINA1, SERPINA3, SERPINB1, SERPINB8, SERPINE1, SERPINF2, SERTAD1, SESN2, SF3A1, SF3B3, SF3B5,
SFMBT1, SGF29, SGMS2, SH3GLB1, SH3RF1, SHMT2, SHQ1, SIAH2, SIK1, SIKE1, SIL1, SINHCAF, SIRAL1, SIRPA, SIVA1, SIX2, SKIL, SLA, SLBP, SLC15A4, SLC16A6, SLC19A2, SLC1A3, SLC20A1, SLC22A3,
SLC22A4, SLC22A5, SLC25A19, SLC25A26, SLC25A28, SLC25A32, SLC25A33, SLC27A4, SLC2A14, SLC2A3, SLC30A2, SLC36A4, SLC37A1, SLC38A1, SLC38A2, SLC39A1, SLC39A14, SLC3A2, SLC43A2, SLC43A3, SLC4A2, SLC50A1, SLC5A6, SLC61A1, SLC66A2,
SLC6A6, SLC71A1, SLC7A5, SLC7A8, SLC9B2, SLCO4A1, SLFN5, SLPI, SLU7, SMAD4, SMAP1, SMAP2, SMARCC1, SMIM12, SMIM3, SMNDC1, SMPD2, SMPDL3A, SMYD2, SNAPC5, SND1, SNN, SNRNP40, SNRNP48, SNRPB,
SNRPC, SNRPD1, SNX15, SNX5, SNX6, SOAT1, SOCS2, SOCS3, SOCS4, SOD2, SORT1, SOX17, SP3, SPART, SPAST, SPCS1, SPCS3, SPG21, SPIRE1, SPOCK1, SPPL2A, SPR, SPSB1, SPSB3, SPTB,
SPTLC1, SPTSSA, SPTY2D1, SQOR, SQSTM1, SRA1, SRFBP1, SRGN, SRM, SRP19, SRP68, SRP72, SRPK1, SRPRB, SRPX, SRRD, SRXN1, SSNA1, SSR2, SSR3, SSR4, SSRP1, SSTR2, SSU72, SSX2IP,
ST6GAL1, ST6GALNAC3, STAM2, STARD10, STARD3, STAT3, STAT5A, STAU1, STC1, STC2, STEAP2, STEAP4, STIP1, STK17B, STK3, STK40, STKLD1, STOM, STOML2, STRAP, STRIP2, STRN3, STUB1, STX12, STX8,
SUMO1, SUN2, SYF2, SYNGR2, SYPL1, SYS1, SZRD1, TADA2A, TAF10, TAF1B, TAF1D, TAF5L, TAF7, TANGO2, TANK, TAP1, TARS1, TAX1BP1, TBC1D15, TBC1D22B, TBC1D23, TBCCD1, TBCE, TBK1, TBL3,
TBPL1, TCIM, TCP1, TDG, TDP2, TEAD2, TEAD3, TEAD4, TEX10, TEX30, TFB2M, TFE3, TFG, TFIP11, TFPT, TGIF1, TGM2, TGS1, THAP1, THAP11, THBD, THBS1, THBS2, THNSL2, THOC6,
THOC7, THUMPD3, TICAM1, TIGD3, TIMM10, TIMM17B, TIMM29, TIMM44, TIMM50, TIMM8B, TIMM9, TIMP1, TINF2, TIPARP, TIPE3, TKT, TLE1, TLR2, TMBIM1, TMCC3, TMCO1, TMED10, TMED5, TMEFF1, TMEM100,
TMEM102, TMEM120A, TMEM138, TMEM140, TMEM147, TMEM14B, TMEM14C, TMEM14DP, TMEM14EP, TMEM165, TMEM176A, TMEM176B, TMEM184B, TMEM214, TMEM230, TMEM255B, TMEM256, TMEM258, TMEM38B, TMEM43, TMEM45A, TMEM59, TMEM60, TMEM62, TMEM81,
TMEM87A, TMF1, TMSB10, TMUB1, TMX1, TNFRSF10A, TNFRSF10B, TNFRSF10C, TNFRSF10D, TNFRSF12A, TNFRSF1A, TNIP1, TNIP2, TNPO1, TNPO3, TOLLIP, TOM1, TOMM22, TOMM7, TOR1AIP2, TOR1B, TOR3A, TOX4, TP53, TP53RK,
TPST2, TRAF3IP2, TRAF7, TRAPPC3, TRAPPC4, TRAPPC5, TRAPPC8, TREM1, TRIAP1, TRIM25, TRIM27, TRIM28, TRIM62, TRIM63, TRIM72, TRIP10, TRIR, TRIT1, TRMT1, TRMT10A, TRMT112, TRMT6, TSC22D3, TSNAX, TSPAN13,
TSR1, TTC13, TTC33, TTC39B, TTF2, TTI1, TTI2, TUBA1B, TUBA1C, TUBA4A, TUBB4B, TUBG1, TUFM, TUSC2, TWNK, TXLNG, TXNDC11, TXNDC12, TXNDC5, TXNL1, TXNL4A, TXNL4B, TXNRD1, U2AF2, UBA2,
UBA52, UBAC2, UBALD2, UBAP1, UBASH3B, UBC, UBE2B, UBE2D2, UBE2D3, UBE2E3, UBE2J1, UBE2J2, UBE2L3, UBE2L5, UBE2Q1, UBE2Q2, UBE2W, UBE2Z, UBIAD1, UBLCP1, UBQLN1, UBQLN4, UBR7, UBXN4, UBXN6,
UCHL1, UCHL3, UCK1, UCK2, UEVLD, UFC1, UFD1, UFM1, UGCG, UHMK1, UHRF2, UIMC1, UNG, UQCC2, UQCR11, UQCRQ, URB2, URI1, USE1, USF1, USP28, USP38, USP39, USP53, USPL1,
UTP14A, UTP14C, UTP15, UTP18, UTP4, UTP6, UXT, VAMP8, VARS1, VAX1, VDR, VMP1, VPS26A, VPS26C, VPS37A, VPS4A, VPS72, VRK2, VRK3, VSIG4, WBP11, WBP1L, WBP2, WDCP, WDR12,
WDR3, WDR45, WDR46, WDR74, WDR77, WDR82, WDR83OS, WIPI1, WTAP, XBP1, XIRP1, XPO1, XPOT, XRCC5, XRN2, YAF2, YARS1, YBX3, YEATS4, YIF1A, YIPF1, YKT6, YPEL3, YPEL5, YTHDF1,
YWHAB, YWHAE, YWHAH, YWHAQ, ZBTB11, ZBTB2, ZBTB21, ZBTB35, ZBTB41, ZC3H12A, ZC3H15, ZC3H7A, ZCRB1, ZDHHC16, ZDHHC20, ZDHHC9, ZFAND5, ZFAND6, ZFP36, ZFP36L1, ZMPSTE24, ZNF143, ZNF146, ZNF267, ZNF274,
ZNF354A, ZNF410, ZNF473, ZNF593, ZNF598, ZNF622, ZNHIT1, ZNHIT2, ZNRD2, ZPR1, ZSCAN21, ZYX
